Gene set: CPC005 PC3 6H-lasalocid sodium-10.0
Species: Homo sapiens
Database: Enrichr library LINCS L1000 Chem Pert
Set type: genes differentially expressed after treatment with a drug or compound
Resource: https://clue.io/

Up-regulated or higher (12):
- ACTL7A (actin like 7A)
- ADH5 (alcohol dehydrogenase 5 (class III), chi polypeptide)
- BCR (BCR activator of RhoGEF and GTPase)
- CASP10 (caspase 10)
- CAT (catalase)
- CBFA2T2 (CBFA2/RUNX1 partner transcriptional co-repressor 2)
- CCND2 (cyclin D2)
- CD40 (CD40 molecule)
- ETF1 (eukaryotic translation termination factor 1)
- KCNF1 (potassium voltage-gated channel modifier subfamily F member 1)
- NOTCH1 (notch receptor 1)
- SMC1A (structural maintenance of chromosomes 1A)

Down-regulated or lower (17):
- ALMS1 (ALMS1 centrosome and basal body associated protein)
- ANKRA2 (ankyrin repeat family A member 2)
- ATG9A (autophagy related 9A)
- ATP2B1 (ATPase plasma membrane Ca2+ transporting 1)
- DLGAP1 (DLG associated protein 1)
- DPT (dermatopontin)
- DYNLL1 (dynein light chain LC8-type 1)
- ENPP1 (ectonucleotide pyrophosphatase/phosphodiesterase 1)
- HMBS (hydroxymethylbilane synthase)
- INF2 (inverted formin 2)
- ITGA8 (integrin subunit alpha 8)
- NIPSNAP1 (nipsnap homolog 1)
- PRKACA (protein kinase cAMP-activated catalytic subunit alpha)
- PTPRJ (protein tyrosine phosphatase receptor type J)
- ZNF821 (zinc finger protein 821)
- ZNF83 (zinc finger protein 83)
- ZNF91 (zinc finger protein 91)
